Gene list: alvespimycin-5573
Species: Homo sapiens
Database: Harmonizome dataset CMAP Signatures of Differentially Expressed Genes for Small Molecules
Set type: small molecule perturbation
Association: gene-small molecule associations by differential expression of gene following small molecule perturbation
Measurement: gene expression by microarray

Increased expression (100):
KHDRBS1, NDRG2, GCNT1, SLC5A3, TENT5C, CSRP2, GEM, NBL1, RCAN1, NPR3, CCNG2, TNFSF9, PMAIP1, CD47, DOCK10, NDE1, PGGHG, DMXL2, TES, DGKG, HAP1, LMAN1, DNAJB2, ADAM17, RGS2,
DNAJA1, MLLT11, PPID, CCDC81, ZNF222, P4HA2, HSPH1, CPEB1, RFPL2, N4BP2L2, AKR1B1, DNAJB4, NR3C1, FCAR, ABHD3, SH3BGR, PPP4R3B, ATP6V0A2, DNAJB1, EDRF1, HNRNPH1, TBX3, DNAJB5, RBM5, CHORDC1,
ZNF10, STYK1, DHRS2, TGM2, COL1A1, ZNF230, IL6R, RABGGTB, ZNF165, GLYR1, BUB1, PSMB1, SNAP23, WWP2, BLZF1, HMOX1, HSPA4L, JAG1, NAP1L2, HAO2, MICB, DBF4B, BAG2, LIF, LAT2,
NCOA2, ADCY7, ZNF614, DDIT4, FXR1, CEP72, TNFRSF25, CSF1R, SGK1, FZD7, SOX9, EDNRA, SERPINH1, ADM, CREBZF, KRT19P2, H2BC15, BIN1, ZNF227, ZNF329, SLC7A11, ZNF224, RAI2, NHERF2, HSPA6

Decreased expression (98):
ABCA7 ACBD4 ACSF2 ALDH1A3 ANKRD36B AOPEP ASTE1 BIK C5AR2 C6orf47 CDK3 CHAC1 CLDN15 CST6 CUL9 CUZD1 CYP1A1 CYP26A1 CYP2J2 DFFB DHRS3 DNAJA4 DNMT3A DPH2 DUSP2
DUSP8 DVL1 ERCC4 FAM120C FOXRED2 FSTL3 FUZ GAMT GFOD1 GLS2 GMIP GMPR GPR19 GRB7 H2AC13 HERC6 ID1 ID2 IER2 IQCC JUNB KCNN4 KLF2 KLF7 KRT8P12
LHX6 LZTS3 MICAL1 MTNAP1 MUTYH MYC NEK11 NFKBIA NOP2 NT5E NTF3 ONECUT2 OR1D2 PAGR1 PCF11 PDE6B PDE8B PDP1 PLK3 POM121 PRICKLE3 PRKCD PRODH PTPRS PUS1
RGS16 RTL10 SCN1B SCO2 SLC2A11 SLC41A3 SMPD2 SNAPC2 SYTL2 TAOK1 TCHH TCTN2 TMEM121 TMEM39B TNS2 TPCN1 TRAPPC14 TRPV1 VPS9D1 XRCC3 ZNF747 ZNF862 ZXDC
